Set: BRD-K02301426
Species: Homo sapiens
Database: Harmonizome dataset LINCS L1000 CMAP Chemical Perturbation Consensus Signatures
Set type: small molecule perturbation
Association: gene-small molecule associations by differential expression of gene following small molecule perturbation
Measurement: gene expression by L1000 assay

Increased expression (229):
H2BC12, PEPD, HELZ, HSPA2, NID1, RPRD2, GSK3B, MED13, CDH2, LIPG, AREL1, ATP1A1, FAM110B, ZNF335, HIF1A, FLRT3, EPB41L3, RNF19B, HS3ST3A1, CUL3, HPSE2, PRCC, ZBTB38, SNX19, DNMT3B,
DUOX2, CIT, SUSD6, KPNA2, ZBTB7A, BCOR, BRPF1, TRPV5, PCF11, CLCNKB, RNF10, SF3B4, CDH16, IL1RAP, ARID4A, STIP1, RB1CC1, TSC1, BCL2, TUBB4B, NOL9, TSC22D2, PSEN1, ICE1, GLDC,
ZCCHC14, TUBB3, GPC4, ACSL4, STAU1, GBF1, RBM25, ACBD3, ARF1, ZNF318, PARP1, TMEM39B, SMG5, ADGRL2, IL6ST, SEL1L, DAZL, COL4A4, TUBB2A, NRIP1, RNF44, PEBP1, DIAPH1, SETD5, RBPMS,
CELF2, FBLN5, POU2F1, KLHL29, RHCG, MMRN1, EPB41L2, ZNF410, ITIH5, SLC7A9, SLIRP, FAM193B, RPL23AP32, G3BP1, FBXO21, USP22, USP32P2, GSK3A, FLT3, CLINT1, NFIL3, AMOTL2, RPN2, SAMD4A, SLAMF1,
RBBP8, CARM1, NCF1C, MED13L, PRDM1, PROSER1, COL4A1, DALRD3, STXBP1, PLOD3, MKNK2, EIF2AK3, NPC1, ANKRD28, PRL, SUPT16H, PLEKHM2, TYMS, PPP2R5E, ADRA2A, IFI44L, CNGB3, SFPQ, TBK1, TMEM260,
PHGDH, DAAM1, SLC1A5, CHSY1, DDX41, DNAJC6, ITSN2, EEF2, RNF220, PNMA1, PI4KB, PLAG1, SPTAN1, CUL5, BPTF, ZMIZ1, RAB2A, ARMCX1, CEP85, RC3H2, FAM30A, PTTG1, PIK3CA, ARID3A, GSTZ1,
RIN2, MNT, UBR4, INPP5B, MAPK1IP1L, MAML1, SOX3, TOB2, PABPC3, EP300, UBE2S, POU5F1B, AGO3, SASH1, HSPA9, BRD1, APPBP2, UTP3, GDI1, MMP3, FANCL, TRIM28, TEX15, MAP2K2, IKZF4,
TM9SF4, VTI1B, CSE1L, PSG4, CRHBP, SUMO1, FLT4, GOT1, DICER1, WBP2, NR4A1, NPVF, MTHFD1, OTUD3, FAF2, TNFRSF10D, SLC9A8, PTBP1, EDEM3, UBXN2B, RNPS1, KPNA4, TAF1D, WASL, TMPRSS11D,
SPARC, FOXN2, TMEM115, SLC7A1, SENP5, SOCS1, SIRT1, ARFGEF2, FGF9, KHDRBS3, MICAL1, FUBP3, EGFR, DDAH1, CD320, ATG2B, FOXN3, AIM2, USP48, ZNF208, ARID1A, CDV3, SPEN, SLC7A5, CCDC28B,
VPS13A, GMEB2, BCAT1, PRAF2

Decreased expression (328):
CASP6, TWF2, MR1, LIAS, PYCR3, HEMK1, LGI2, COQ3, STYXL1, DNAJC22, RFC2, SECTM1, CORO2A, EIPR1, QRSL1, AARSD1, ZBBX, OGFOD2, CCS, SFMBT1, EGLN3, IFT56, TMEM62, PPID, PDE1B,
NUDT2, ERAP2, MAK, CCDC134, AGK, FXYD3, S100A4, CCN6, POF1B, CBY1, DUS2, HOXC5, TMEM134, PRRX2, CASP8, GPR161, ACTR3B, SLC25A12, RRP7A, REXO5, CCT6B, ANKRD26, DNAJC17, AP4M1, MIPEP,
CTSS, TTC12, ZNF7, SP140L, CCDC85B, FEZ2, ZNF576, OPLAH, RPL41, PLA2G7, CLXN, GSTO1, CYP4F11, MAD2L1BP, COMMD3, ZKSCAN1, RPL27, PIR, CFAP46, DNPH1, PRLH, KNOP1, SHANK1, DENND4C, NTHL1,
S100A3, MB, IL4R, TSC22D1, ROM1, UPK1B, PDE9A, CASP4, TAPBPL, DTNB, POLR1E, AP3S2, PCDHA5, EFHC1, GINS4, HILPDA, IFT38, CENPN, DYNC2I1, PPARG, DGLUCY, RPS4X, SLC29A1, PDLIM1, SLC6A7,
TMEM177, IFT70A, MPPED2, SRCAP, CD1B, PARN, AGBL2, APOBEC3C, SLC30A10, SPEG, PAFAH1B3, TBC1D22A, PGGT1B, NUBPL, UEVLD, EXOSC4, MEGF6, DUSP4, C17orf75, SRR, LCMT1, MNS1, TRIM16, ZNF652, APOBEC3G,
PAQR4, GNPDA1, LRRC23, SMAD6, ZNF767P, MUS81, CIAO1, MSMB, METRN, GSDMD, ENTPD3, KDELR3, NDUFAF3, NDUFAF1, NIF3L1, STYK1, ALX3, NAA80, RNF121, CRYZL1, PLEKHA6, PDIA2, PRCP, SPOCK3, RBM4,
VPS50, RFPL3, ZNF91, NR0B1, UBE2E3, HS3ST1, ACOT13, NUDT6, TMEM53, NBR2, NAAA, XPA, CFAP298, MAP3K7, BUB1B, CUTC, CBR4, SORD, RIPOR1, ABCG2, RFWD3, MPI, ADCY2, CRIP1, JMJD7,
GSTT2, ZNF629, JAG2, NIT1, CDK20, POLR1C, ELK4, RWDD2A, ROR2, NFKBIE, F3, RPS27, POM121L9P, BRD3OS, MFSD6, STAMBP, IFT74, GALT, ABHD11, NMT2, TRMT61B, RNF25, CLUHP3, SLC14A1, IRAK4,
PARP3, TMEM127, ZDHHC8BP, TIMM50, CFAP45, MARCO, TIMM8A, PLEKHA1, DCTPP1, NIPSNAP2, RHPN1-AS1, SRBD1, NSMCE4A, RPAIN, MGST2, NSUN3, KIAA0319, COPS6, ANKEF1, OAZ3, NFU1, FGF3, CLMN, NIP7, TBX1,
OSGEP, EYA1, CYB561D2, LRRC49, GCNT3, SIDT1, DYRK4, CFLAR, BATF, H2AC8, SLC11A2, DMP1, SP110, MYO5C, TMEM186, FAM149A, TSPAN8, TRMT2B, RPS11, PSMD5, UNC5B, TBC1D8, IL9R, EFNB3, EXOG,
HES1, EYA2, SLC25A11, CCK, RPL30, IFT140, UMPS, PDS5B, BTN3A3, OARD1, PRSS22, BSPRY, PDX1, SNRPD3, ARNT2, SLC50A1, CCNO, RPL23A, TMEM231, HCCS, EFS, PPIEL, CDK8, RFPL2, RPP14,
HLA-DMA, PCDHA3, CLCN2, SAMM50, CD1E, NOS3, TOR3A, CT62, IL10RB, RNF141, ANKH, PREB, XPNPEP1, EFNA4, UBE2L6, TSN, BARX1, KIAA0753, PPP1R1A, SNAPC5, TMEM121, RPS23, KCNJ6, EGFL7, CHCHD2,
EXOSC7, PEX1, TMSB10, ZBED5, COCH, COA1, FKBP10, PLA2G5, ZNF136, NUP62CL, DIO3, DNAJC15, AMDHD2, MBD5, LIG3, SLC35E3, NECAP1, OR5I1, COMT, ZSCAN16, TMEM63A, SIL1, FAM114A1, NDUFS2, HAAO,
SOSTDC1, TAF6L, PEX11A
